Gene list: ketanserin-3209
Species: Homo sapiens
Database: Harmonizome dataset CMAP Signatures of Differentially Expressed Genes for Small Molecules
Set type: small molecule perturbation
Association: gene-small molecule associations by differential expression of gene following small molecule perturbation
Measurement: gene expression by microarray

Increased expression (98):
CUL7 DUSP6 WIZ CSHL1 BTRC SLC22A7 CCR7 ADTRP SIX3 CXCL8 HOXA4 KLF1 STEAP4 NEUROD4 H3C6 CEL NF1 PRAMEF11 CASP10 CDK13 URB1 S100A9 LAT2 ABCB9 AUTS2
TRD SYNPO ATP2B2 SLC6A8 BAG4 RBFA CPQ KRT17 FLJ11292 ZNF783 KCTD17 CCL2 MYRF CCL27 ERC2-IT1 FABP7 EPAS1 ACADS UNC93A CALML3 TFR2 UROD TLE2 SAMD4A SLC12A4
CDH8 TRIM31 DMP1 NYNRIN KCNQ2 IFT27 CDK6 OPRPN ANPEP UGT2B15 PBOV1 RGS12 FBXL8 ATP8B2 TAF9B NAALAD2 SHFL ENTPD1 GABBR2 KIF13A LILRB3 GNG7 TTC38 ZNF747 MGAM
CEACAM5 TIMM8A LOC257152 IGL ADD2 LY6G6C GRM1 TLK1 TNK2 ATP10B PARVA CRHR2 RIPOR1 EXO5 LLPH LRCH4 MCAM CEP112 UPF3A IFNA14 NOVA2 KRT8 DTNB

Decreased expression (98):
TRIM25, CLCN5, GABPA, GABRR2, HOXD11, NFE2L3, PGGT1B, CWF19L1, KITLG, COX6A2, ZBTB22, FBXO22, MACF1, STAB2, CHKB, BTF3P12, CNR2, RAC3, H1-2, BRIP1, CDC42EP1, FAAP24, IQSEC2, IL15RA, GDAP1,
C10orf95, MGC12488, CA5BP1, RNF122, LZTS3, ZNF273, SYNC, LYZ, CNGB3, CBLIF, H4C6, C1orf159, H2AC16, R3HCC1L, FOXN2, YIPF5, CAPN5, TUBGCP5, TCTA, ZNF665, ZNF141, TBL1XR1, CIRSR, DEPTOR, SCYL2,
SCGB2A2, RSPH14, VGF, GNA13, DYSF, TUBA3C, ZNF227, PLAC8, MUC3A, ZNF205, HYI, NLGN1, C8ORF60, TMEM230, LZTFL1, PRKAB2, USP18, NUS1P3, NPM3, POTEKP, SLC12A6, RAB3IL1, RAB5C, MOCS3, PCDHA6,
SLC25A40, COMMD10, IRF6, CHST8, RAB3A, IFT22, OLFML3, H2AC13, RAB23, SUPT3H, CCT6B, POM121, ARHGDIB, MT1H, CEMIP, DCAF17, KMT5A, ENTPD7, DHX35, LRP2, MBTPS2, MTNAP1, APLP1
